# RPS6KA2 knockdown 96h HT29

Organism: Homo sapiens
Source: Enrichr library L1000 Kinase and GPCR Perturbations
Set type: genes differentially expressed after knockdown, knockout, mutation or overexpression of the named gene
Resource: https://clue.io/

Up-regulated or higher (300):
PRG4, INSRR, NOP16, PRPS1, PER1, KRT37, RUNDC3B, CDKL5, FOSL2, WNT6, A4GALT, FBXO24, TREX2, ARL5A, FAHD2A, CFAP410, SIRT5, BCS1L, SLC26A1, PCBP3, SLC26A10P, RC3H2, WDR59, SNRNP27, SHH,
GLRX3, FGA, RPP38, NHP2, DEF8, HBS1L, ADCY1, NKX6-1, PTCH2, RGS13, H3C6, DCHS2, ZNF507, TFB2M, DUX1, LMF1, TSKS, PRSS23, TMEM8B, SIGLEC8, FAH, SLC18A3, HTR7, CAB39L, GCLC,
SKI, GREB1L, HLA-DOA, CCR8, ATF6, F10, TMPRSS2, VDAC1, LYRM4, ACTR3, ATXN1, MAP4, ALPI, ZSCAN2, GCDH, MAT2B, ADAMTS7, AVPR2, KIAA0485, ASIC3, EEF1A1, DUX4L8, SNX29P2, FGF22, HOXA1,
COPS8, LCN1, CYP46A1, LOC145678, KLF15, NCAM1, KIAA1654, NIPAL3, SH3BGR, PLA2G6, MTHFD2, DOP1A, ZBTB3, CCR3, NXF1, LRP5L, S100A5, RBP3, IFNA21, DGKQ, SIT1, PRR3, YY1AP1, UGGT2, GGA1,
PLEC, SLITRK2, MATR3, GFI1B, COPE, DYNC1LI2, ULK4, BMP7, ETNK2, ESR2, MOS, SKA1, KIF5C, AGRP, DGUOK, RETREG1, MCOLN3, KIF26B, SLC12A4, PVT1, PHKB, TRMU, RIOX1, ZNF14, GRK1,
FOXN3, CDX2, PLSCR3, RPL6, COX6A1, OR10H1, NDOR1, LAP3, UFL1, NEUROG3, ADARB2, MT3, CCDC40, LOC100294145, CCDC28A, LOC157562, STAT5A, SEC61B, YWHAQ, LY6H, OR6A2, PTGIR, ZIC4, TNFRSF13B, WWOX,
IL19, NPC1, SMC6, SEMA6D, HNRNPU, OR7A10, NSUN7, CASK, CD160, LMO7, LINC02249, ZBTB7B, GPR50, STK38L, LOC399491, DSTN, NDUFAF5, HNF4A, TBL2, EAPP, UPK2, APOL2, UBE2D3, MED27, H4C5,
FUBP3, PAXBP1, ORAI3, RGR, METRN, PCDH1, PAPPA2, AARS1, TSPAN7, GRIK5, TCFL5, FOXO3, PSG1, EPB41L4B, SIK3, ZNF226, SRRM2, ASAP3, PRKAB2, FMO6P, SRSF8, PDCD11, YIPF4, P3H1, ZC3H7A,
ATP6V1D, NAGLU, EIF2S2, VRK3, SDK2, C13ORF41, LILRA4, DDX42, GGT5, MAMLD1, NDUFS4, GTF3C4, NEMF, EXOSC4, GATA3, ZER1, OR2H2, FUT6, ABCA12, NIPSNAP2, MINDY1, NMNAT2, CCIN, ZNF646, RASA3,
GIPR, MKRN3, ABCC5, PNPO, MAX, TUT1, PNPLA2, CTIF, SEC31B, AGPS, SMIM2, PHLDB1, HOXD12, RHOT1, JAKMIP2, LOC100288594, GAPDHS, ANKRD2, DARS2, ISCU, CBLB, HDLBP, SMARCD2, SCRG1, MPHOSPH10,
VCPKMT, CFAP70, ZNF446, IDI2-AS1, ITCH, CRACDL, DHX32, PCDHA2, ETFA, PSD3, SLCO1C1, TMCO6, MT4, KCTD17, FOXP3, NUBPL, RNF13, PGAP4, OR1F2P, RO60, OBSL1, RPS12, SH3GLB2, PLEKHH3, SIX1,
LOC100506571, MTRF1L, OXCT1, PIWIL2, ZNF24, POLL, PLAAT2, SAMD4A, RBFA, TGIF1, MTG1, CYP2U1, ENPP4, AGR2, PRKAR1B, KCNIP1, ADIPOR2, SOX1, ATXN2, SLC26A2, EIF3J, RDH8, HADHB, MED8, TRIB1

Down-regulated or lower (300):
ABCA11P, ABI3BP, ACACA, ACKR5, ACSL6, ADAM5, ADAMTS20, ADCK2, ADCY2, ADCYAP1R1, ALX4, APAF1, ARHGAP24, ARMC7, ARMCX4, ATAD5, ATP6V1E1, AURKB, AZU1, BCO1, BIRC5, BIRC7, BMP4, BTBD2, BTC,
CA5BP1, CACNB1, CALY, CAMK2B, CAT, CAV2, CCDC22, CCDC30, CCDC33, CCT8, CD300A, CD40LG, CDC14A, CDC20, CDC27, CDC5L, CDH4, CDH9, CELA2B, CHD2, CLEC11A, COX10, COX7C, CRTC1, CTAGE11P,
CYLC1, CYLC2, DCUN1D4, DDX56, DENND2D, DGKZ, DOC2B, DRD5, DUSP3, E2F4, EBLN2, EFNA5, EPB41, ETV7, FAM215A, FASLG, FBXL5, FER1L4, FGFR1, FHL5, FKBPL, FLJ20712, FNDC8, FOXE3, FOXN1,
FRAS1, FRK, GABRA3, GDNF, GDPD2, GFM1, GH1, GLE1, GLYAT, GMEB1, GNAI3, GOLGA6A, GOSR2, GPR135, GPR161, GPR18, GPR20, GRIK3, GRM1, GRM8, GSAP, GSN-AS1, GUCY2D, GYS1, H2AX,
H3C3, H4C7, HCG4, HERC3, HGH1, HIC2, HRC, HROB, HS6ST1, HSPA8, HTR4, IAPP, ICAM5, IFNA10, IKZF1, IL12RB2, IL17A, IL18RAP, IL2, ILRUN, INPP5E, IPO9, ITSN2, IVNS1ABP, KCNE5,
KDM4A, KDM6B, KIAA1661, KIF20B, KIF2C, KPNA2, KPNA6, KRT32, KRT83, KRTAP1-3, LATS1, LEMD3, LGALS13, LINC00474, LINC00837, LMF2, LOC100506935, LOC51145, LRRC40, LY6G5C, MAGEB1, MAGEC3, MAML3, MAP3K10, MAP6D1,
MARK2, MATCAP2, MBD3, MBOAT7, MDM4, MED9, MIS18A, MIS18BP1, MMP27, MS4A5, MST1L, MTHFSD, MTMR12, MTNR1A, MUC3A, MYF6, MYH6, MYOF, NBR1, NCR1, NECAB3, NPBWR2, NPHP4, NPIPB3, NT5DC3,
NUP160, NYX, OR2C1, OR2J2, OR5I1, OR7C2, OSBP2, OTUD4, PABPN1, PADI4, PARP4, PAX4, PCDHGA3, PCNX1, PHF2, PIK3CG, PILRB, PIMREG, PKD1L1-AS1, PLA2R1, PLCD1, PLPBP, POLD1, PRG2, PRKRIP1,
PRODH2, PTGER3, PUF60, RAB35, RAB3D, RAB3GAP2, RAB40C, RASSF2, RASSF7, RBBP9, RBM12B-AS1, RGS17, RHBDD3, RIMBP2, RNF122, RNF41, RPA4, RPL21, RPN1, RPS6, RUSC2, SCAND2P, SERPINB10, SGSM2, SH3GL3,
SHARPIN, SIGLEC7, SLC14A2, SLC25A30, SLC5A7, SLC66A3, SLC67A1-AS, SLC75A1, SLC7A4, SMARCA1, SNRPA, SNX4, SOCS7, SOX3, SP100, SPAM1, SPIN2A, SPP2, SRF, SRPK2, SSX7, ST3GAL6, STAT2, STAT5B, STK11,
STUB1, TARDBP, TBR1, TCP11, TDRD1, TFEC, THEM6, TIMELESS, TLL1, TLL2, TLR1, TNFSF4, TNK1, TNPO2, TOPBP1, TRAIP, TRAPPC14, TRAV8-3, TRIM48, TUB, TUBBP5, TXK, UBE2E1, UBE2O, UBQLN4,
URB1, USH2A, USP24, VBP1, VIPR2, VPS28, WDR48, WDR62, WNT1, WRAP53, XKR8, ZBTB18, ZBTB44, ZBTB7C, ZCCHC4, ZMYM4, ZNF155, ZNF175, ZNF221, ZNF223, ZNF3, ZNF611, ZNF706, ZNF767P, ZNF821
